# Flumatinib (mesylate)_LoVo

Organism: Homo sapiens
Source: Harmonizome dataset Tahoe Therapeutics Tahoe 100M Perturbation Atlas
Set type: drug perturbation
Association: gene-drug perturbation associations by differential expression of gene following drug perturbation
Measurement: gene expression by RNA-seq

Flumatinib (mesylate) perturbation in LoVo cell line (Tahoe Therapeutics)

Increased expression (100):
HSP90B1 PRELID2 HSPA5 P4HA1 GPRC5A HNRNPA1 HSP90AB1 ZNF292 KMT2C RNF145 RPS12 ERO1A MYH9 PDE4D PDIA3 KMT2E HSPD1 MDM2 EEF2 UACA EPS8 NPM1 MGAT5 NAP1L1 RPS2
SRRM2 PLOD2 FAM13A ESYT2 PTMA MED13L EEF1A1 RPL3 MXI1 DSCAM KDM3A PPFIBP1 HSP90AA1 RPL37A PNISR PPARG RPS3 FNDC3B ZFAND3 RPS8 UBA6 MYO6 BNIP3L PAG1 DDIT4
FRMD5 ITPRID2 GBE1 FAT1 TPR CDC42SE2 HSPA8 PABPC1 USP3 KTN1 NIPBL RPS17 CALR PRAG1 JMJD1C ARHGEF12 UBR2 WAC PIK3C2A PGK1 HELZ KCNK1 PTK2 GOLGA4 BIRC6
RBPJ NFIA SLTM XPO1 MLEC TRIO YWHAZ SORL1 ENO1 UBR5 MACF1 PTPN12 IL1RAPL1 EREG PDIA4 NUP58 OGA DENND4C ARGLU1 PDIA6 CUL3 TENT2 SF3B1 NCKAP1 EIF4B

Decreased expression (100):
GAPDH, CD55, TPT1, SLC7A11, LMO7, FLNB, ZC3HAV1, STAT1, TJP1, TXNRD1, MX1, LAMA4, CYSTM1, RIGI, LOC112694756, PPP3CA, OXSR1, ARIH1, MX2, POTEF, SP100, RAB7A, RPL35A, TBC1D8, ACTG1,
MYO1E, WARS1, HLA-B, ANXA2, ITGA2, IARS1, MYOF, PLSCR1, NT5C2, EGR1, PRSS3, SLC38A2, PTPRB, IFI6, CLDN4, SERPINB5, RNF213, RPS24, DSG3, RPS21, RIMKLB, PARP14, IFIH1, VCL, ATP10B,
TC2N, KRT18, AHCYL2, RPLP0, THSD4, RAP1B, SLCO1B3-SLCO1B7, SLC7A1, P3H2, UBE2H, B4GALNT3, NLRP1, ATP5F1B, C6orf132, NCOA7, RPL34, TMSB10, S100A10, FTH1, MICAL2, PERP, MARCHF3, CATSPERB, LRRFIP1, MTHFD1L,
IER3, TNRC18, NLRC5, EPSTI1, MT2A, CTNNA1, TRIM2, ZNFX1, SH3D19, DDX5, UBC, INO80, EIF4G2, ACTN4, GCC2, PCDHB16, BLZF1, HERC6, KRT19, IMMP2L, OAS3, IFI27, ATF6, DSG2, RBBP6
